Set: LJP009 HA1E 24H-KIN001-269-10
Species: Homo sapiens
Database: Enrichr library LINCS L1000 Chem Pert
Set type: genes differentially expressed after treatment with a drug or compound
Resource: https://clue.io/

Up-regulated or higher (36):
ALDH2, BPHL, C2CD5, CCND1, CD59, CHI3L1, COL13A1, CP, CTSB, DKK1, ETNK1, FGFR3, FOSL1, GLRX, HOXB2, IGHM, IKBKE, IL13RA2, KRT19, LAPTM4B, MFHAS1, MMP7, MREG, MUC5B, OAT,
SLC7A1, SOCS2, SPINK2, SPRED2, TBX3, TFAP2A, TGM2, TSPAN3, TUBB2A, VWA8, XPO7

Down-regulated or lower (37):
- H1-2 (H1.2 linker histone, cluster member)
- VLDLR (very low density lipoprotein receptor)
- TPSB2 (tryptase beta 2)
- MT1M (metallothionein 1M)
- GPX3 (glutathione peroxidase 3)
- GPNMB (glycoprotein nmb)
- VDAC1 (voltage dependent anion channel 1)
- SHC1 (SHC adaptor protein 1)
- SCUBE2 (signal peptide, CUB domain and EGF like domain containing 2)
- NID2 (nidogen 2)
- UCHL1 (ubiquitin C-terminal hydrolase L1)
- CAV1 (caveolin 1)
- TPSAB1 (tryptase alpha/beta 1)
- F13A1 (coagulation factor XIII A chain)
- ITM2A (integral membrane protein 2A)
- CPE (carboxypeptidase E)
- CITED2 (Cbp/p300 interacting transactivator with ED-rich tail 2)
- CAV2 (caveolin 2)
- P3H2 (prolyl 3-hydroxylase 2)
- TCTN1 (tectonic family member 1)
- PDGFC (platelet derived growth factor C)
- IGFBP3 (insulin like growth factor binding protein 3)
- COL1A1 (collagen type I alpha 1 chain)
- DIP2C (DIP2 acetate--CoA ligase C (putative))
- ZEB2 (zinc finger E-box binding homeobox 2)
- EDN1 (endothelin 1)
- VPS28 (VPS28 subunit of ESCRT-I)
- ZNF274 (zinc finger protein 274)
- HBB (hemoglobin subunit beta)
- CCL4 (C-C motif chemokine ligand 4)
- LSM5 (LSM5 homolog, U6 small nuclear RNA and mRNA degradation associated)
- MAF (MAF bZIP transcription factor)
- SERPINF1 (serpin family F member 1)
- IGFBP5 (insulin like growth factor binding protein 5)
- CSGALNACT1 (chondroitin sulfate N-acetylgalactosaminyltransferase 1)
- ADIRF (adipogenesis regulatory factor)
- PTGER4 (prostaglandin E receptor 4)
